Dihydroptaeroxylin
Homo sapiens, Enrichr library LINCS L1000 Chem Pert Consensus Sigs

Set type: genes differentially expressed after treatment with a drug or compound
Resource: https://maayanlab.cloud/sigcom-lincs/#/Download

Up-regulated or higher (247):
BAD, LGALS4, SERPINA5, ACAT1, DSP, APOL3, ENPP2, CDH1, PSMC3, PLA2G2A, AGR2, GSTA1, KRT19, ADAM28, RARRES1, ALOX5, CXCL10, PRDX2, YWHAB, LTBP3, MFGE8, COBL, ADAM19, SMC1A, ASPN,
FABP1, CLDN10, PUF60, MATR3, CRP, THBS2, NR3C2, GATA3, CCL20, ENPP4, UGT2B15, CHI3L1, C3, CP, PAPSS1, RBM3, ADIRF, ESR1, MVP, MAST4, FBLN5, ZBTB16, TRIM13, IL32, CYC1,
KRT8, FGG, FRY, PSMD2, DSTN, PAK1, ATP6V0E2, SEMA4C, LAPTM4B, CYCS, PLEKHB1, SDC4, SOD1, AAMDC, NGRN, CILP, COL14A1, CCL19, MS4A6A, CFI, CRLF1, SYBU, PCK1, PARVA, GRIA2,
PDP1, DCN, PRC1, SCRG1, RCN2, TEK, AKR1C2, CRK, SERPINA3, WFDC2, MAGED1, GAB2, PITRM1, ORM1, HMGN1, BOP1, GPX2, SLC39A8, PODXL, GRAMD2B, ALOX5AP, JCHAIN, MS4A4A, ELF5, FAM171A1,
SPTBN1, SLC26A2, CCN2, TSEN2, CLIC5, DDX21, LGALS3, ZC3H13, CHL1, SULF1, ADH1B, C1RL, CTR9, HUWE1, CCR2, GZMA, MARCKS, TMOD1, NAXD, CD14, DEFB1, CXCL9, ATP2B4, CFB, LAP3,
CX3CR1, IDO1, ASRGL1, PID1, ANKRD46, AKR1C3, HMGB1, KPNA2, SATB2, TMEM126B, SELENOP, HNMT, CHD4, UEVLD, GLUL, ODC1, ZNF91, ELF3, KIF3B, NNMT, MYO6, HNRNPM, DOCK4, FAP, ZFPM2,
KCTD14, AGAP1, PDE4B, LUM, LRRC15, GATA6, PTGES, SERPINF1, C1R, PAEP, RAB14, AKAP7, EIF3I, SPON1, FMO2, MAMLD1, TBL1XR1, POSTN, RDX, CD38, SELENBP1, SPINK1, SRSF1, CDC123, RUBCNL,
DSG2, CD93, PDGFRA, EPN2, DMAC2L, ARPC1B, TRPS1, CRIP2, ITGA4, MMP9, NFIB, CLDND1, ITM2C, CYBB, CLC, DYNLT3, LST1, CKAP4, FBP1, SORBS2, GRB10, YWHAZ, UBR5, BMI1, RAPGEF2,
STUB1, DHTKD1, APOBEC3B, CLNS1A, YWHAE, CNN3, ST6GAL1, TMEM14A, ZBTB38, PLK1, SERPINA1, HSP90AA1, MRPS2, PRKCZ, GIMAP4, KPNA3, ISLR, THBS1, NAT1, FBXO3, IDH2, ANKRD10, AK1, SET, ADH1C,
RPH3AL, PPP2R5E, UGP2, FGL1, REEP5, PCDH9, AKR1C1, LAPTM5, RIDA, APOA2, WSB1, GIMAP5, CREBZF, PHYH, PWP1, MCF2L, GATM, HMGB3, DDHD2, DLD, HP, ALDOA

Down-regulated or lower (246):
ABCA12, ADM, ALDH1A2, ANGPT1, ANO3, ANXA1, AQP3, ARG2, ARHGEF4, ASPA, ATP6V1D, ATP8A1, BASP1, BCAM, BCL11A, BET1, CA9, CAAP1, CALML3, CALML5, CAPN3, CCDC86, CD9, CDKN1A, CFD,
CHAC1, CHEK1, CHIC2, CIAPIN1, CLCA2, CLEC2B, CLIC4, CLTB, COCH, COL4A6, CPS1, CRABP1, CRABP2, CRCT1, CRISP3, CRYBG1, CSRP2, CST6, CXCL1, CXCL14, DDIT3, DEGS1, DHRS2, DKK1, DLK1,
DLX2, DSG1, DSG3, ECM1, EGR2, EIF1AY, EIF5, ELOVL6, ENOPH1, EPHX3, FABP5, FBN2, FBXO11, FGFBP1, FKBP4, FOXD1, FST, FZD2, GALNT14, GALNT7, GAS7, GLRX2, GNAI1, GOLM1, GPM6B,
GPR87, GRHPR, HERPUD1, HK2, HMG20B, HMGCS1, HMGN3, HMOX1, HOPX, HOXC6, HPCAL1, HSPA2, HSPA8, IFITM1, IFITM3, IGF2BP3, IGFBP6, IL13RA2, IL1R2, IL1RN, IL27RA, ISL1, ISYNA1, IVL, JAKMIP2,
KCNJ16, KCNK12, KCTD15, KDM5D, KLF11, KLK11, KLK13, KLK2, KLK6, KRT1, KRT13, KRT14, KRT15, KRT16, KRT17, KRT5, KRT6A, KRT81, LDLR, LHPP, LMO4, LPCAT1, LPIN1, LRRC8D, LSM8,
LY6D, LYPD3, MAP7, MCTP1, MEIS2, MELK, MFSD12, MKNK2, MME, MMP3, MOSPD1, MREG, MRPS16, MSMO1, MTO1, MTRR, MYBPC1, MYCN, MYLK, NDUFA3, NEFH, NETO2, NMU, NOL3, NOP10,
NPY, NR2F1, NTRK2, NVL, P2RX5, P3H2, PARP2, PAX5, PAX6, PCK2, PCP4, PDE10A, PDGFC, PEG10, PKP1, PLEKHA5, PNMA8A, POLR2I, POLR2L, PPP1R15A, PRAME, PRKD3, PRR4, PSMC3IP, PTGER4,
PTGS2, PTHLH, PTPN13, QPCT, QSOX1, RAB38, RASIP1, RBM47, RDH11, RGS13, RHCG, RPRD2, RPS4Y1, RRAGD, RUNX3, S100A11, S100A7, SAP30, SCD, SCGB2A2, SCUBE2, SERPINB3, SERPINB4, SFRP1, SGK1,
SLC16A1, SLC16A6, SLC27A3, SLC7A8, SMCO4, SMS, SOAT1, SOBP, SPARCL1, SPINK2, SPINK5, SPOCK1, SPRR1A, SPRR1B, SPRR2B, SPRY1, SRD5A1, SRGN, SST, ST3GAL5, STK39, SULT1C2, SUPV3L1, TFAP2A, TFPI2,
TGFBI, TGIF1, TIMM9, TIPARP, TKTL1, TLR4, TMEM268, TP63, TRIM29, TUBB6, TWIST1, TYRP1, UGDH, VIM, WFDC1, WSB2, WT1, WWC3, ZFP36L1, ZFYVE26, ZNF750
